# BRD-K36007650_-666_MCF7_6.0_h_10.0_um

Organism: Homo sapiens
Source: Harmonizome dataset LINCS L1000 CMAP Signatures of Differentially Expressed Genes for Small Molecules
Set type: small molecule perturbation
Association: gene-small molecule associations by differential expression of gene following small molecule perturbation
Measurement: gene expression by L1000 assay

Increased expression (73):
1060P11.3 ADM APOBEC3G ARHGDIA ASNS ATF3 ATF4 BBOX1 BTG1 CA2 CAST CDC42EP3 CLCA4 CX3CL1 DDIT3 DDIT4 DENND1B DNAJB1 DNAJB4 DNAJB9 EIF5 ENC1 FN1 FXYD6 GABRP
GADD45A GRB7 HERPUD1 HSPA13 HSPA1A HSPA6 HSPH1 ICAM1 ID2 IER5 IFNGR1 IFRD1 IRAG2 ITM2C JUN KCTD5 KLF6 KLF9 KRT23 LGALS2 MAFF MYC NET1 NFIL3 NFKBIA
NT5E P4HA2 PDZK1IP1 PHGDH PHLDA1 PLPP3 PMAIP1 PPP1R15A PROM1 RCBTB2 RGS1 SERPINA1 SNAI2 SWAP70 TGFA TNFAIP3 TNFRSF17 TNNT1 TSC22D3 TXNL4B UBE2J1 WARS1 XIST

Decreased expression (56):
- ADIRF (adipogenesis regulatory factor)
- AGR2 (anterior gradient 2, protein disulphide isomerase family member)
- ALCAM (activated leukocyte cell adhesion molecule)
- ASCL1 (achaete-scute family bHLH transcription factor 1)
- ATF5 (activating transcription factor 5)
- B3GNT1
- BASP1 (brain abundant membrane attached signal protein 1)
- CDH1 (cadherin 1)
- DHRS1 (dehydrogenase/reductase 1)
- DSP (desmoplakin)
- EPB41L4B (erythrocyte membrane protein band 4.1 like 4B)
- EPCAM (epithelial cell adhesion molecule)
- ERBB2 (erb-b2 receptor tyrosine kinase 2)
- FASTKD5 (FASTK mitochondrial RNA regulator 5)
- GPD1L (glycerol-3-phosphate dehydrogenase 1 like)
- GPX3 (glutathione peroxidase 3)
- GRWD1 (glutamate rich WD repeat containing 1)
- HOXC6 (homeobox C6)
- IFI30 (IFI30 lysosomal thiol reductase)
- ITGBL1 (integrin subunit beta like 1)
- KANK2 (KN motif and ankyrin repeat domains 2)
- KDM4B (lysine demethylase 4B)
- KLK11 (kallikrein related peptidase 11)
- LEPR (leptin receptor)
- LGALS3BP (galectin 3 binding protein)
- LIG1 (DNA ligase 1)
- LUC7L3 (LUC7 like 3 pre-mRNA splicing factor)
- MEGF9 (multiple EGF like domains 9)
- MSLN (mesothelin)
- NEFH (neurofilament heavy chain)
- NR2F1 (nuclear receptor subfamily 2 group F member 1)
- PCP4 (Purkinje cell protein 4)
- PGD (phosphogluconate dehydrogenase)
- PRPF19 (pre-mRNA processing factor 19)
- PRSS23 (serine protease 23)
- RAB31 (RAB31, member RAS oncogene family)
- RAD51C (RAD51 paralog C)
- RPS4Y1 (ribosomal protein S4 Y-linked 1)
- SFN (stratifin)
- SIDT2 (SID1 transmembrane family member 2)
- SLC39A6 (solute carrier family 39 member 6)
- SLC75A1 (solute carrier family 75 member 1)
- SLPI (secretory leukocyte peptidase inhibitor)
- SORD (sorbitol dehydrogenase)
- TACSTD2 (tumor associated calcium signal transducer 2)
- TARBP1 (tRNA guanosine 2 -O-methyltransferase TARBP1)
- TCN1 (transcobalamin 1)
- TFF1 (trefoil factor 1)
- TFF3 (trefoil factor 3)
- TM7SF2 (transmembrane 7 superfamily member 2)
- TRAPPC3 (trafficking protein particle complex subunit 3)
- TSPAN13 (tetraspanin 13)
- TSPAN8 (tetraspanin 8)
- UBL3 (ubiquitin like 3)
- UTP3 (UTP3 small subunit processome component)
- ZNF185 (zinc finger protein 185 with LIM domain)
